Gene set: rilmenidine-3133
Species: Homo sapiens
Database: Harmonizome dataset CMAP Signatures of Differentially Expressed Genes for Small Molecules
Set type: small molecule perturbation
Association: gene-small molecule associations by differential expression of gene following small molecule perturbation
Measurement: gene expression by microarray

Increased expression (99):
- AFF4 (ALF transcription elongation factor 4)
- AGMAT (agmatinase (putative))
- ALAD (aminolevulinate dehydratase)
- ALDH1B1 (aldehyde dehydrogenase 1 family member B1)
- AP5S1 (adaptor related protein complex 5 subunit sigma 1)
- ATP13A2 (ATPase cation transporting 13A2)
- BPI (bactericidal permeability increasing protein)
- CAPN3 (calpain 3)
- CD1D (CD1d molecule)
- CD36 (CD36 molecule (CD36 blood group))
- CDC42BPA (CDC42 binding protein kinase alpha)
- CELSR3 (cadherin EGF LAG seven-pass G-type receptor 3)
- CLEC4M (C-type lectin domain family 4 member M)
- CNNM4 (cyclin and CBS domain divalent metal cation transport mediator 4)
- COLQ (collagen like tail subunit of asymmetric acetylcholinesterase)
- COPE (coat protein complex I subunit epsilon)
- CYP3A7 (cytochrome P450 family 3 subfamily A member 7)
- CYRIB (CYFIP related Rac1 interactor B)
- EEF2KMT (eukaryotic elongation factor 2 lysine methyltransferase)
- EFNA4 (ephrin A4)
- EFR3B (EFR3 homolog B)
- EIF5A2 (eukaryotic translation initiation factor 5A2)
- ENDOD1 (endonuclease domain containing 1)
- FBXW7 (F-box and WD repeat domain containing 7)
- FN1 (fibronectin 1)
- FOSL2 (FOS like 2, AP-1 transcription factor subunit)
- FUBP1 (far upstream element binding protein 1)
- FXYD2 (FXYD domain containing ion transport regulator 2)
- GAL3ST4 (galactose-3-O-sulfotransferase 4)
- GOLGA2P5 (GOLGA2 pseudogene 5)
- GPR22 (G protein-coupled receptor 22)
- HAB1
- HAP1 (huntingtin associated protein 1)
- HCAR3 (hydroxycarboxylic acid receptor 3)
- HLA-F (major histocompatibility complex, class I, F)
- HSPA2 (heat shock protein family A (Hsp70) member 2)
- HTR3A (5-hydroxytryptamine receptor 3A)
- IDUA (alpha-L-iduronidase)
- IFNA4 (interferon alpha 4)
- IL12RB1 (interleukin 12 receptor subunit beta 1)
- IL27RA (interleukin 27 receptor subunit alpha)
- ITPK1 (inositol-tetrakisphosphate 1-kinase)
- IZUMO4 (IZUMO family member 4)
- KCTD13 (potassium channel tetramerization domain containing 13)
- MAPKAPK5-AS1 (MAPKAPK5 antisense RNA 1)
- ME3 (malic enzyme 3)
- MPP3 (MAGUK p55 scaffold protein 3)
- MXD4 (MAX dimerization protein 4)
- MYO15B (myosin XVB)
- NAGPA (N-acetylglucosamine-1-phosphodiester alpha-N-acetylglucosaminidase)
- NBL1 (NBL1, DAN family BMP antagonist)
- NEURL1 (neuralized E3 ubiquitin protein ligase 1)
- NPEPL1 (aminopeptidase like 1)
- NR2F2 (nuclear receptor subfamily 2 group F member 2)
- NUDT18 (nudix hydrolase 18)
- OLFM1 (olfactomedin 1)
- PALS1 (protein associated with LIN7 1, MAGUK p55 family member)
- PBRM1 (polybromo 1)
- PCDHGA8 (protocadherin gamma subfamily A, 8)
- PDGFB (platelet derived growth factor subunit B)
- PER1 (period circadian regulator 1)
- PER3 (period circadian regulator 3)
- PEX26 (peroxisomal biogenesis factor 26)
- PHLDA1 (pleckstrin homology like domain family A member 1)
- PNRC1 (proline rich nuclear receptor coactivator 1)
- PRELID3A (PRELI domain containing 3A)
- PRMT8 (protein arginine methyltransferase 8)
- PRR7 (proline rich 7, synaptic)
- QSER1 (glutamine and serine rich 1)
- RFTN1 (raftlin, lipid raft linker 1)
- RGS1 (regulator of G protein signaling 1)
- RGS19 (regulator of G protein signaling 19)
- RPS6KA6 (ribosomal protein S6 kinase A6)
- RRAS2 (RAS related 2)
- RUNX2 (RUNX family transcription factor 2)
- SCAMP5 (secretory carrier membrane protein 5)
- SIGLEC7 (sialic acid binding Ig like lectin 7)
- SLC17A4 (solute carrier family 17 member 4)
- SLC31A1 (solute carrier family 31 member 1)
- SLC34A1 (solute carrier family 34 member 1)
- SOX13 (SRY-box transcription factor 13)
- SOX4 (SRY-box transcription factor 4)
- SPATA2L (spermatogenesis associated 2 like)
- SPTB (spectrin beta, erythrocytic)
- SRR (serine racemase)
- STAG3L4 (STAG3 cohesin complex component like 4 (pseudogene))
- THBS1 (thrombospondin 1)
- TMEM140 (transmembrane protein 140)
- TMEM63A (transmembrane protein 63A)
- TPCN1 (two pore segment channel 1)
- TPMT (thiopurine S-methyltransferase)
- TRPC2 (transient receptor potential cation channel subfamily C member 2 (pseudogene))
- TTC38 (tetratricopeptide repeat domain 38)
- TYRO3 (TYRO3 protein tyrosine kinase)
- VPS41 (VPS41 subunit of HOPS complex)
- ZFPL1 (zinc finger protein like 1)
- ZNF460 (zinc finger protein 460)
- ZNF780B (zinc finger protein 780B)
- ZNHIT2 (zinc finger HIT-type containing 2)

Decreased expression (99):
ADAMTS5, AOPEP, ARRB1, ATG10, AXIN1, BMP15, C6orf47, CAMK4, CBR3, CCDC106, CDHR2, CHPF, CILK1, CLCF1, CLEC3B, COPG2IT1, CORT, CTRL, CYP17A1, DENND2B, EDAR, ELSPBP1, EPX, FAM135A, FGF22,
FHIP2B, FLJ21369, FLRT1, FOXO4, GBF1, GLRA1, GPX2, GRIP2, H2AC14, HAMP, HLA-DMB, HYMAI, IFNA14, IFT70A, IGHMBP2, IL12B, IL1RAPL2, IL2, KANSL1L, KCNMB1, KCNS1, LOC100131510, LSP1, LTBP2, MAST3,
MX1, MYBPH, MYL12A, NACA2, NAG18, NDE1, NECAB3, NPDC1, NPFFR1, NXPH4, OR1D2, PCDHGA10, PDE8B, PDGFRL, PIP, PMFBP1, PODNL1, POLH, POM121L2, PPP1R3C, PRDM1, PRMT7, RAB3IL1, RANBP17, RASAL1,
RCAN3, RNF126P1, RWDD3, SCN10A, SLC9A5, SMR3A, SPATA20, SPTLC3, TAF13, TAS2R1, TIGD6, TMEM134, TRAF1, TUBA3C, UBTD1, UNKL, VEGFC, VSIG10, XYLT2, ZFHX3, ZIM2, ZNF492, ZNF528, ZNF552
